Organism: Homo sapiens
Source: Enrichr library LINCS L1000 Chem Pert
Set type: genes differentially expressed after treatment with a drug or compound
Resource: https://clue.io/

Up-regulated or higher (95):
ADAM17, ADCY9, ADSL, AGER, AGRN, AHCYL2, AKAP6, ANK2, AOX1, APOBEC3A, ARHGAP32, ARHGAP33, ARL4C, ASAP3, ASS1, ATP2A3, ATP5PO, AURKA, BCKDHB, BMAL1, BRD4, CAPN6, CASQ2, CCDC7, CCL19,
CLCNKB, CLEC7A, CLOCK, CNOT8, COLGALT2, CPNE6, CPSF7, CTAG2, CTBP2, CYBB, CYP1A2, DICER1, DKFZP434A062, DKK3, DNASE2, DTX2, EID1, EIF5A, ETV6, FOXJ1, G6PC2, GNG5, GPRASP3, HAX1, HBB,
HNF4A, HNRNPA3, HR44, HS2ST1, HTR5A, ID3, ID4, IDH3B, IER3IP1, IFI44L, IFNA14, IFT81, IGF2R, IGFALS, IL22RA1, IPPK, IQCC, JUN, KCNK15, KLHL27, KNL1, KRT5, LILRB3, LIMCH1, LINC00115,
NEU2, NKAPD1, NR2E3, NR4A3, NRF1, NUDT7, OLFM1, PHC1, PKP3, PLXNB2, PRDM4, PSG3, PTMA, RAB5A, RADX, RIPOR1, RRN3, TBC1D1, TGM2, ZNF821

Down-regulated or lower (186):
ABCA1, ABCA5, ABCD2, ABLIM1, ACAA1, ACVRL1, ADAM11, ADAM22, ADAMTS7, ADCY2, ADORA1, AGK, AICDA, AIPL1, AKR7A2, ALDOC, AMDHD2, ANGPTL2, ANXA5, AOC1, AP3S2, APLP2, APOOL, AQP1, AQP4,
ARHGAP28, ARHGAP35, ARID3B, ARID5B, ARL4D, ARL6IP4, ARSD, ASMT, ATP2A3, ATP2C1, ATP8B4, AUH, B4GALT1, BIN3-IT1, BRF2, BSPRY, BTG3, C3, CACNA1I, CACNA2D1, CALCA, CALU, CAMK1G, CARMIL1, CASP3,
CBFB, CCHCR1, CCKAR, CCN2, CCNT2, CCR9, CD3G, CD4, CD6, CDT1, CELF2, CHD3, CHRNA5, CHTOP, CLINT1, CNIH1, COL11A2, CRBN, CREB1, CREBBP, CREBZF, CROCC, CSF3, CSTB, CSTF2T,
CTF1, CTRL, CYLD, CYP27B1, DAP, DAXX, DDB2, DDX4, DNAJA4, DNAL4, DNM1, DOCK6, DPYSL3, DR1, DSP, DUS1L, EDNRB, EED, EGFL6, EGFR, ELK4, ENTREP3, ESR1, EVL, EXO5,
FAM149B1, FBXL12, FBXO42, FBXW12, FCGBP, FDFT1, FFAR2, FFAR3, FGFR2, FOXC2, FUT3, FUT7, G3BP1, GGTLC2, GJB1, GNPDA1, GNS, GPC4, GPR161, GRIK1, GSTA3, GUCA1A, HADHA, HAND2, HDGFL3,
HEG1, HIF1AN, HLA-B, HROB, HSD17B11, ICAM1, ICAM3, IDS, IGHM, IPO13, JADE2, JMJD6, JPT2, KAT6A, KCNK5, KLF9, KLHL21, KXD1, LIPA, LPGAT1, MAP2K5, MNAT1, NNT, NUSAP1, OSGIN1,
PAXBP1, PLSCR3, PRUNE1, PSMA7, PSMC6, PYCR1, RAC2, RAD51C, REG1CP, RFC2, RUNX1, SFN, SGCB, SKIC2, SLC19A4P, SLC25A14, SLC35A1, SMNDC1, SPAG7, STAT3, STUB1, SYP, TMCO1, TMEM97, TRMT5,
USP14, XPNPEP1, ZNF586, ZNF783, ZNF79, ZNHIT2, ZNHIT6, ZSCAN12, ZSWIM1, ZWINT, ZXDB

Gene set: CPC018 MCF7 6H-doxorubicin-10.0
